Organism: Homo sapiens
Source: Harmonizome dataset NIBR DRUG-seq U2OS MoA Box Gene Expression Profiles
Set type: drug perturbation
Association: gene-drug perturbation associations by differential expression of gene following drug perturbation
Measurement: gene expression by RNA-seq

Increased expression (5):
RPS4X, GNAS, LSM7, PHPT1, MTLN

Gene set: BC-08-RC39_0.1uM
Dose=0.1uM, [(2R)-1-methyl-1-(2-phenylethyl)pyrrolidin-1-ium-2-yl]methyl 2-hydroxy-2,2-diphenylacetate, CHRM3 antagonist targeting CHRM3 (Novartis, 11418978)
Link: https://pubchem.ncbi.nlm.nih.gov/compound/11418978
